Organism: Homo sapiens
Source: Enrichr library LINCS L1000 Chem Pert
Set type: genes differentially expressed after treatment with a drug or compound
Resource: https://clue.io/

Up-regulated or higher (141):
HLA-DQA1, IRF9, PLN, DYRK3, HSPA6, CITED2, H1-2, RUNX1T1, H2AC6, MIR22HG, AREG, IL6, SOD2, ATF3, CD55, IFI6, SULF1, RGS2, CDC42BPA, LMO3, PTN, RSRP1, CDKN1A, SELENOP, ROBO1,
SESN1, SLC34A2, GOLGA8B, ID2, ICAM1, EGR2, EGLN3, SCNN1A, IGFBP5, UCP2, CPE, EGR1, CFLAR, MAFB, DDB2, ZNF331, STC1, NCF2, CFB, CMAHP, PMAIP1, SAT1, FAS, TWIST1, BTG3,
PEG10, PEG3, RGS1, HOXD1, CD86, KLF4, GATAD1, AKAP8L, CXCL10, TP53I3, PELI1, ISG20, AOC1, GOLGA8A, FCER1G, SCGB1D2, EPAS1, NUPR1, MEIS2, H2BC12, HES1, TFRC, NCAM1, SAMSN1, RGS16,
GADD45A, FDXR, ESR1, PHLDA3, ST18, TTC39A, ZNF423, CXCL13, S100A8, BRD2, CCNA1, VEGFA, LRP12, FILIP1L, ERBB4, H2BC5, BTG2, SNAI2, NR4A2, TRIM22, NR4A3, RCBTB2, SCGB2A1, ANGPTL2, GJA1,
RNASE6, FRY, KCNMA1, TYROBP, MDM2, TUFT1, RORA, RIOK3, ZNF91, IGHM, ACKR3, CADM1, EDNRA, NT5E, RRP8, JUNB, CCN1, CCL4, ASPN, ASS1, ISG15, INHBB, IER5, ZMAT3, MAFF,
IL1B, MMP9, PIK3R3, RGCC, SERPINF1, XIST, JAG1, SCGB2A2, CCL20, AZGP1, TIGAR, GDPD5, APOC2, TRPS1, SP110, CLEC7A

Down-regulated or lower (83):
- ACTN1 (actinin alpha 1)
- ADGRG6 (adhesion G protein-coupled receptor G6)
- ASPM (assembly factor for spindle microtubules)
- AURKA (aurora kinase A)
- BIRC5 (baculoviral IAP repeat containing 5)
- BUB1 (BUB1 mitotic checkpoint serine/threonine kinase)
- CBFB (core-binding factor subunit beta)
- CCNA2 (cyclin A2)
- CCND1 (cyclin D1)
- CDC20 (cell division cycle 20)
- CDC25A (cell division cycle 25A)
- CDC42 (cell division cycle 42)
- CENPA (centromere protein A)
- CENPF (centromere protein F)
- CEP55 (centrosomal protein 55)
- CIT (citron rho-interacting serine/threonine kinase)
- COL9A3 (collagen type IX alpha 3 chain)
- CSE1L (chromosome segregation 1 like)
- DCK (deoxycytidine kinase)
- DKK1 (dickkopf Wnt signaling pathway inhibitor 1)
- DLGAP5 (DLG associated protein 5)
- DPYSL2 (dihydropyrimidinase like 2)
- ECI2 (enoyl-CoA delta isomerase 2)
- EFEMP1 (EGF-like fibulin extracellular matrix protein 1)
- ERBB3 (erb-b2 receptor tyrosine kinase 3)
- FABP5 (fatty acid binding protein 5)
- FSTL1 (follistatin like 1)
- FXYD5 (FXYD domain containing ion transport regulator 5)
- GINS2 (GINS complex subunit 2)
- HOXC6 (homeobox C6)
- HSD17B11 (hydroxysteroid 17-beta dehydrogenase 11)
- ICMT (isoprenylcysteine carboxyl methyltransferase)
- IMPA2 (inositol monophosphatase 2)
- JADE2 (jade family PHD finger 2)
- KDELR2 (KDEL endoplasmic reticulum protein retention receptor 2)
- KDM1A (lysine demethylase 1A)
- KIF11 (kinesin family member 11)
- KIF14 (kinesin family member 14)
- KIF18B (kinesin family member 18B)
- KIF20A (kinesin family member 20A)
- LBR (lamin B receptor)
- LMNB1 (lamin B1)
- LMNB2 (lamin B2)
- LPAR1 (lysophosphatidic acid receptor 1)
- MALL (mal, T cell differentiation protein like)
- MAP7 (microtubule associated protein 7)
- MCM10 (minichromosome maintenance 10 replication initiation factor)
- MELK (maternal embryonic leucine zipper kinase)
- MKI67 (marker of proliferation Ki-67)
- NAP1L1 (nucleosome assembly protein 1 like 1)
- NBN (nibrin)
- NDN (necdin, MAGE family member)
- NME4 (NME/NM23 nucleoside diphosphate kinase 4)
- NPY (neuropeptide Y)
- PBK (PDZ binding kinase)
- PEBP1 (phosphatidylethanolamine binding protein 1)
- PGD (phosphogluconate dehydrogenase)
- PLK1 (polo like kinase 1)
- POLE2 (DNA polymerase epsilon 2, accessory subunit)
- PYCR1 (pyrroline-5-carboxylate reductase 1)
- QDPR (quinoid dihydropteridine reductase)
- RHOA (ras homolog family member A)
- RNF130 (ring finger protein 130)
- SEPHS1 (selenophosphate synthetase 1)
- SERPINE2 (serpin family E member 2)
- SORBS2 (sorbin and SH3 domain containing 2)
- SORBS3 (sorbin and SH3 domain containing 3)
- SPARC (secreted protein acidic and cysteine rich)
- SPTBN1 (spectrin beta, non-erythrocytic 1)
- STMN1 (stathmin 1)
- SUV39H1 (SUV39H1 histone lysine methyltransferase)
- TBC1D4 (TBC1 domain family member 4)
- TBL1X (transducin beta like 1 X-linked)
- TGFBR2 (transforming growth factor beta receptor 2)
- TM4SF1 (transmembrane 4 L six family member 1)
- TMEM97 (transmembrane protein 97)
- TNFRSF1A (TNF receptor superfamily member 1A)
- TOP2A (DNA topoisomerase II alpha)
- TPX2 (TPX2 microtubule nucleation factor)
- TSPAN13 (tetraspanin 13)
- TUBB (tubulin beta class I)
- UAP1 (UDP-N-acetylglucosamine pyrophosphorylase 1)
- XPO1 (exportin 1)

Set: LJP005 A375 24H-mitoxantrone-1.11
